# AE-04-DX45_0.01uM

Organism: Homo sapiens
Source: Harmonizome dataset NIBR DRUG-seq U2OS MoA Box Gene Expression Profiles
Set type: drug perturbation
Association: gene-drug perturbation associations by differential expression of gene following drug perturbation
Measurement: gene expression by RNA-seq

Dose=0.01uM, (R)-2,3,4,5-Tetrahydro-8-chloro-3-methyl-5-phenyl-1H-3-benzazepin-7-ol, DRD5 antagonist;Dopamine D5 Antagonists;DRD1 antagonist;Dopamine D1 Antagonists targeting DRD1, DRD5 (Novartis, 3036864)

Increased expression (26):
- NONO (non-POU domain containing octamer binding)
- DHRS2 (dehydrogenase/reductase 2)
- LGALS1 (galectin 1)
- CDC20 (cell division cycle 20)
- RPL8 (ribosomal protein L8)
- DHPS (deoxyhypusine synthase)
- RPS11 (ribosomal protein S11)
- RPL27A (ribosomal protein L27a)
- ABHD14B (abhydrolase domain containing 14B)
- EIF3H (eukaryotic translation initiation factor 3 subunit H)
- NT5DC2 (5'-nucleotidase domain containing 2)
- RPL15 (ribosomal protein L15)
- S100A6 (S100 calcium binding protein A6)
- S100A9 (S100 calcium binding protein A9)
- FAU (FAU ubiquitin like and ribosomal protein S30 fusion)
- GSTP1 (glutathione S-transferase pi 1)
- COX4I1 (cytochrome c oxidase subunit 4I1)
- NDUFB7 (NADH:ubiquinone oxidoreductase subunit B7)
- C19orf33 (chromosome 19 open reading frame 33)
- NDUFB11 (NADH:ubiquinone oxidoreductase subunit B11)
- RPS5 (ribosomal protein S5)
- NAA38 (N-alpha-acetyltransferase 38, NatC auxiliary subunit)
- NUDT21 (nudix hydrolase 21)
- COX8A (cytochrome c oxidase subunit 8A)
- NME1 (NME/NM23 nucleoside diphosphate kinase 1)
- RPS15 (ribosomal protein S15)

Decreased expression (8):
ZWILCH MRPL50 ANKS1A PGM3 FGD1 RAP1A SPTLC1 HMMR

Link: https://pubchem.ncbi.nlm.nih.gov/compound/3036864
